Set: 7d PEN
Species: Rattus norvegicus
Database: Enrichr library TG GATES 2020
Set type: genes differentially expressed in rat or human cells and tissues after a compound
Resource: https://toxico.nibiohn.go.jp/english/

Genes (105):
Kifc1, Adh4, Rcan1, Crym, Hsdl2, Fgl1, Tk1, Rbm39, Simc1, Mettl15, Pnisr, Kif20a, Utp20, Kng2, Elapor1, Ube2c, Ccnb2, Nrep, Kif20b, LOC100912093, Ect2, Birc5, Pclaf, Nr1h4, Cdkn3,
Zfp386, Mki67, Nampt, Nqo1, Sqor, Vnn1, Spc24, Pxmp4, Tspo, Dtnb, Fam13a, Plekhh1, Wee1, Pbk, Shcbp1, Me3, Cdc20, Nutf2, Il1r1, Ppp1r15b, Ccna2, Mlxipl, LOC102555400, Ccnb1, Hsph1,
Slco1a6, Stac3, Esm1, Aldh1b1, Mdp1, Spc25, Cdca3, Uba7, Nlk, Gbp7, Twnk, Slc39a4, Gria3, Aurka, Ccdc77, Ccdc66, Insig1, Hnrnpa2b1, Gde1, Top2a, Hmmr, Rgs16, Isg15, Tcf19, Axin2,
Usp18, Chd1l, Zfp207, Pm20d2, Ltbp1, Rdx, Sv2b, Acly, Nuf2, Depdc1, Nusap1, Ddc, Kif11, Aurkb, Glyatl2, Hycc2, Prc1, Syne2, Cenpw, Selenow, Cdk1, Gclc, Emp1, Ldaf1, Map4k4,
Deptor, Iyd, Tspyl4, Zdhhc2, Lbp
